Gene set: Norfloxacin
Species: Homo sapiens
Database: Enrichr library LINCS L1000 Chem Pert Consensus Sigs
Set type: genes differentially expressed after treatment with a drug or compound
Resource: https://maayanlab.cloud/sigcom-lincs/#/Download

Up-regulated or higher (246):
AXL, MSLN, RIN2, SLC12A2, ATP1A2, SFTPC, GPM6B, HOXB7, PCOLCE2, RBM26, TMEM176A, GSTA4, LPCAT1, CA12, CDC42EP4, IGF1, KLK13, ZNF160, AKAP12, HNRNPH1, GRIA2, DPY19L1, ALOX5AP, CCT3, S100A11,
KRT2, NPIPB3, RRS1, TMEM158, PON2, LAIR1, TUBB6, HSPA2, SRGN, TMEM176B, STUB1, LRRC37A3, NSF, KRT1, MT1X, ATP8B1, ANOS1, AQP3, CXCL14, PDE4D, TLR2, PCDH9, TOP2A, KANK1, HCLS1,
IFI27, DCLK1, COL4A5, DENND3, KBTBD11, CXCL11, ARHGEF12, CDKN2A, ESR1, C4BPA, C1QA, MAOB, TGFB2, SPINK5, BCAT1, SNRNP70, RHOH, KDM5D, TRIM14, MCM3, NAV3, ADCY9, TRAPPC3, CLU, CCNF,
MPDZ, SATB2, ITPRID2, TPSB2, NOTCH2NLA, UBR4, CEACAM5, TUBB2B, TRIM9, RHOA, SLC30A1, GPR37, BIN1, MKNK1, TNC, FCGR3B, HAL, STK32B, PDGFD, MACF1, PTGDS, IDE, AUTS2, NFE2L3, GFOD1,
SCEL, TNFAIP2, PRKDC, APOD, CENPE, PFKL, CX3CR1, HSPA8, POLR3G, PODXL, PSMD11, NAT1, RET, ARHGAP29, ASS1, HEY2, PBK, AGAP1, TCTA, IGFBP2, AHNAK2, MYOF, NAV2, TIMP4, TWIST1,
PNP, PIK3C2B, LGSN, CCL5, CDO1, SYBU, FLNC, AMACR, JADE2, GNE, FUT8, DSG1, NEFH, OXTR, ATP6V1B2, PRPF4, SMAD3, PRF1, MID1, NKG7, PI3, NOTCH2, RBPMS, PAPSS2, CNOT4,
GPRC5A, DMD, CASP2, GJA1, TNS3, CRABP2, EPHB2, LAMP5, CXCL5, HOPX, SPRY2, CSRP2, ADGRG2, CD81, SERPINB4, PUM3, ITGA7, SYNM, PTCH1, SLC39A8, EPHB3, BPHL, EPHX3, RCN1, CD320,
ERAP2, CRCT1, CFD, IGFBP4, MUC5B, SLCO1B3, MRPS2, CD163, LPAR1, GOLPH3L, MATN2, TSC22D1, TSKU, FBN2, PSMD4, KPNA2, UCK2, CYP1A2, EIF1AY, CALML3, OASL, CLIC5, TCN1, BDNF, PDLIM1,
CALML5, SLC2A5, CELSR1, NOVA1, CD14, SLC75A1, TIPIN, C1QB, ACOT9, HEATR1, EHD3, BCHE, SYT1, TPM2, SLC1A3, ARHGEF10, LRP4, KLK6, SCG2, UNC13B, NRCAM, SOX13, PTPRZ1, PLPP2, DST,
CTBP2, PRDX6, IKZF1, NETO2, MFHAS1, MTHFD1, NDUFS6, EFR3A, ATG3, NDRG4, OLFM1, BAG3, GAS1, NVL, NR3C1, PUF60, SUV39H1, MRPL9, NES, KIF20A, HSPB8

Down-regulated or lower (243):
NCAM1, EPHX1, IDH2, ABAT, TSPAN1, NQO1, FGF13, LTF, MAGEA3, TMEM135, NIPSNAP2, NCOA4, MSMB, PDP1, ZNF586, SLC25A14, DEPTOR, PTP4A1, TGFA, PER3, DUSP9, FTH1, ZBTB10, GADD45A, CDH1,
GPNMB, AHSG, SREBF1, RAB38, FCN1, ITGB1BP1, NR4A1, PTGER3, G0S2, ID1, CEACAM8, PSCA, COL10A1, THBS2, EIF5A, IL1R1, CRISPLD2, MRPS16, SULT1A1, PDCD4, E2F2, GPC3, SPINK1, DHRS2, LCN2,
UAP1, ACTA2, CAPG, SFRP4, CLCA2, CD52, GPX3, ARG2, ALB, SP100, CXCL8, HMGCS2, ATP10A, FN1, STAT1, AKR1C3, CHMP6, CDKN1A, SH3BP4, IFRD2, VEGFC, SPINT2, DGUOK, CD7, HSBP1,
TIMP3, TMT1A, HBZ, JUP, CD59, CYP1B1, ASPN, PEG3, SEMA3C, CCNG2, LRRC15, SKAP2, F5, DACT1, ID3, GOLGA8A, TXNIP, NDN, SPTSSA, CEACAM1, DCT, GTPBP8, CXCL12, ARMCX2, SERPINA1,
MFAP5, FGG, S100P, NBL1, FCER1A, INHBA, TM4SF5, MAGEH1, AZGP1, CDC42, GDF15, CPE, PLSCR1, LYZ, MLF1, KYNU, KRT19, ASGR2, PROM1, FST, A2M, ST6GAL1, SERPINE2, PHACTR2, ANXA3,
YPEL5, SPP1, MAGED2, GLS, BEX4, QPCT, GALNT12, SCD, SFRP1, EAPP, TMSB15A, SGK1, ANPEP, MYL12B, HLA-DQA1, SLC38A2, SMARCA1, GSTM3, CD1C, NUDT9, KLF10, UGT2B28, EFNA1, TFPI2, CASP10,
OSBPL9, SERP1, LXN, FKBP1B, SLC38A1, SH3TC1, HLA-DMB, FOLR1, FGFR3, F2RL1, SINHCAF, APOA1, SHC1, PLCL1, GNAI2, ITM2A, UGDH, FABP4, VCAN, ZBTB18, TNFRSF14, EVI2A, MPC1, ARMCX1, LGALS2,
CRISP3, TM4SF1, ETFA, RNF128, SC5D, CCDC28A, AXIN1, FAIM, LEPROT, BTG2, AKR1C1, THBS1, CAMP, CLDN7, KIF2C, CHFR, CDS1, DLK1, VAMP7, TNFAIP3, SNAI2, RYBP, CCNG1, IARS2, NMU,
PRKAR2B, APOA2, MGAM, PDPK1, RGS10, MAP1LC3B, APOB, LPAR6, CEBPG, CIRBP, ZNF331, RNF144A, DNM1L, ACVR1, IGFBP5, ACSM3, ALDH1A1, TBC1D9, AKR1C2, CA2, TAX1BP3, NDUFB5, ACP5, ADD3, HSD17B2,
ATF3, GOT1, CIB1, CES2, GNAS, MAGEA6, VNN1, NUPR1, LY96, GALNT3, AK4, AFP, CLEC10A, RBP4, COL15A1, TF, ACSL3, DEFA4
